# Lapatinib

Organism: Homo sapiens
Source: Harmonizome dataset DeepCoverMOA Drug Mechanisms of Action
Set type: drug perturbation
Association: gene-small molecule associations by differential expression of gene following small molecule perturbation
Measurement: protein expression by mass spectrometry

High expression (100):
APOB, PAH, TMEM59, NDFIP1, LAPTM4A, PLK4, ITM2B, APLP2, AREG, NRP1, ITM2C, LRP10, APOE, TNFSF9, NBR1, GINM1, MAP1LC3B2, CTSL, SQSTM1, ANK2, NCOA4, OSMR, PSAP, PLAU, SPINT2,
HMOX1, NDFIP2, SERPINE1, TNFRSF10B, TAX1BP1, LAMC2, FGF19, APP, B4GALT5, RNF149, TNFRSF1A, TNFRSF10D, LDLR, PLAUR, IFNGR1, UPP1, IGFBP6, SDC4, HMGCR, PCDHGA10, PLEKHB2, STC2, LAMB3, ANGPTL4, HGFAC,
UGCG, TNFRSF21, CALCOCO2, SERPINB8, TMEM200A, TMEM248, SLC38A2, TSPAN3, PIP, TACSTD2, CYP4F11, SCD, MFGE8, RNF19A, GDF15, TIMP1, DEPTOR, CRIM1, GRN, KCNN4, JAG1, SLFN5, CCPG1, ADGRG1, F2RL1,
ELOVL6, SLC20A1, MFAP3L, SERINC3, PTPRS, NIBAN1, LRP11, TRIB3, CDKN1A, PLPP3, TTYH2, RNF13, FGFR4, JUN, SERINC1, CD55, FGFBP1, PRNP, CYP51A1, CD63, LTBR, MFAP3, FDFT1, ERN1, B3GNT3

Low expression (99):
LMOD1, TBC1D31, ODC1, SUGT1, PCLAF, SYTL3, E2F2, PTTG1, MTFR2, RRM2, HPSE, CCNA1, DEPDC7, FBXO5, PLIN2, CLSPN, TK1, SKP2, SCARA3, EXO1, CDC25B, CDK2AP1, BUB1, CCNB2, WDR76,
HELLS, NET1, GMNN, PLK1, NEIL3, CDC6, CDC20, KIF22, ARID5B, GRHL1, MCM10, TTLL4, CCNB1, TMBIM6, CCDC170, ZMYND19, KIF20B, DCLRE1B, DLGAP5, CDCA2, CCNF, ZWINT, CCNA2, DTL, CDCA7,
ESCO2, SORT1, RAD51AP1, BRIP1, PKMYT1, ARHGAP11A, PIP5K1A, ZNF124, RAD54L, ATAD5, TYMS, RFLNB, SUV39H1, DNA2, ISCA2, TOP2A, LRRC42, ATP6V1F, ECT2, KIF11, TPX2, ZGRF1, HOXB7, RILPL2, AEBP2,
RARA, ANLN, PRR11, KIF20A, UBE2S, RAD54B, TACC3, VDR, SACK1D, SLBP, CDCA8, ZNF888, CDCA5, ARHGEF35, TPST2, CDK6, RFWD3, PSRC1, UCK2, TCF3, INCENP, RNF141, CCDC77, BARD1

Link: https://pubchem.ncbi.nlm.nih.gov/compound/208908
